Gcn2 Mdsc Immunosuppression Microenvironment GSE140026 1
Homo sapiens, Enrichr library RNAseq Automatic GEO Signatures Human

Study: GSE140026
Set type: genes differentially expressed between conditions of a GEO RNA-seq study

Up-regulated or higher (250):
AC006509.7 AK6 ALG6 ALMS1 AP3S1 APOLD1 APPL1 ARF4 ARL17B ARMC10 ASNSD1 ATG4A ATL2 BET1 BIVM-ERCC5 BLOC1S5 BOD1 BRIX1 BROX BZW1P2 C1DP1 C2orf69 C6orf120 CAND1 CAPZA1
CCNB3 CDK2AP1 CDK7 CDKAL1 CDKL3 CENPE CENPH CEP63 CETN3 CFAP418 CH507-9B2.9 CHEK2 COMMD3 COMMD8 CRK CTD-2192J16.17 CYRIB DARS1 DBT DDX18 DDX21 DDX47 DDX50 DGKH DHX36
DIPK1A DIS3 DNAJC10 DPH6 DPM1 DYNC2LI1 EEF1AKMT2 EFCAB13 EFCAB7 EIF2S1 EIF3H ELMOD2 ELP4 ERLEC1 ESYT2 EXOC6 EXOSC9 FASTKD3 FNTA FRMD6 FZD4 G2E3 GABPA GATC GNPNAT1
GOLT1B GPHRA GPR183 GTF2H5 GTPBP4 HAUS2 HNRNPDL HSBP1 IER3IP1 IMMP1L INPP5A IQCB1 ITPRID2 KIAA0586 KICS2 KIF2A KRIT1 KRR1 LAMTOR3 LIN7C LLPH LRP8 LRRC34 LSM8 LYRM4
MACIR MAGOHB MED4 METTL5 METTL8 MEX3C MFN1 MOB4 MOSPD2 MRE11 MROH8 MRPL22 MRPL42 MRPS9 MTFR2 MTPAP NAE1 NAP1L5 NCKAP1 NGRN NIT2 NOC3L NOL8 NRAS NSMCE4A
NUDCD1 NUDCD2 NUDT15 NUP37 NUP42 OBI1 ODR4 OMA1 OTULIN PALB2 PEX3 PIGF PIK3C3 PIK3R2 PIP4K2A PMS1 POC1B POLR2K POLR3G PPP2R1B PRPF39 PSMA1 PSMA3 PSMD10 PSMG1
PTGES3 PTGR2 PUM3 PYROXD1 QRSL1 RAD17 RAD50 RAD51 RARS2 RBBP8 RCN2 RFK RHOQ RNASEH2B RNMT ROCK2 RP11-20I23.1 RP11-217O12.1 RP11-603J24.9 RP11-641D5.1 RSL1D1 RSL24D1 SASS6 SCAF11 SCRN3
SDAD1 SEC11C SF3B6 SGO2 SHLD2 SLC10A7 SLC25A32 SLC35D4 SLC35G1 SLK SLX4IP SMIM8 SNX14 SNX3 SRFBP1 SRP19 SUGT1 SUV39H2 TAF2 TATDN1 TBP TCOF1 TEFM TFB1M THAP6
THG1L THOC2 TM2D1 TMA16 TRAPPC2 TRMT13 TTL U2AF1 U2SURP UBA2 UBLCP1 UPK3BL1 URI1 USO1 USP14 UTP23 UTP6 VPS26A VPS50 VRK1 VTA1 WDR70 WDR74 XPO1 XRCC4
YTHDF3 ZBED5 ZBTB18 ZCCHC4 ZMYM1 ZNF100 ZNF12 ZNF25 ZNF30 ZNF354A ZNF41 ZNF418 ZNF485 ZNF501 ZNF565 ZNF585A ZNF607 ZNF700 ZNF770 ZNF799 ZNF813 ZNF845 ZNG1E ZNHIT6 ZZZ3

Down-regulated or lower (250):
MYPOP, EMC10, PRCC, SFSWAP, CLNS1A, ZC3H11B, OSTF1, KATNIP, ZFP91-CNTF, DCP1B, BAD, RABL2A, VPS33A, ST20-MTHFS, POM121C, WASH7P, TCEA1P2, RIC8A, GTF2F1, ZNF646, GDF15, SLC67A2, CIC, IQSEC2, RP11-330H6.5,
AC245100.1, RP11-298I3.5, HSDL1, PPP6R2, NEURL4, TNFRSF10C, EDC3, DNAAF19, AGPAT1, RP11-514P8.6, MARCHF8, ABHD16A, PPP1R9B, RHOC, SCYL1, TRRAP, EIF2AK4, XPC, AEN, PLK2, MED1, NSFP1, RNASEH2C, EPN1, EI24,
DNAJB2, SAT2, NAXD, CTIF, UBXN1, MAP1LC3B2, EVI5L, RP11-176H8.1, RP11-561B11.2, CYTH2, ZNF213, GORASP1, KDM3B, RNF113A, MATCAP1, PEDS1-UBE2V1, LLFOS-48D6.2, DGCR2, RP11-577H5.5, TMEM234, INO80B-WBP1, MEF2D, STMN3, CCDC92, SF3B2,
PMS2P7, NHLRC1, C14orf93, KIF3C, APBB1, KPNA1, CHERP, FAM110A, IKBKG, YY1AP1, KDM8, WIPF2, CHD6, MTCH1, KIF3B, GFOD3P, ZMYM2, EGLN2, RPL36A-HNRNPH2, PAF1, CENPBD2P, MRFAP1, SAP130, CYREN, RP11-1035H13.3,
ECM1, RGP1, TNRC6B, RING1, PRR4, RCN1P2, UBA1, KDM5C, DDA1, MIGA2, HNRNPUL1, COPS7B, CPTP, CES2, RBM42, RAB11B, CNOT12, LSM14A, COG4, SRCAP, SUPT6H, MEPCE, RRM2B, CTB-50L17.10, FDXR,
EIF4H, JAG2, STRADA, DDX24, BAX, RP11-619A10.1, RNF123, STX4, RP11-1012A1.4, CASKIN2, SEC16A, HEATR5A, EPHA2, ST3GAL3, ATG4D, BAP1, SLC35E2A, FTLP1, SBDSP1, PTER, BCL2L1, THAP7, SAFB2, PDGFRB, RP11-762I7.5,
RP11-293I14.2, PCNX3, MBLAC1, OPLAH, MTHFSD, NIT1, RP11-201K10.3, LRCH4, SLC12A5, UBE4A, SLC31A1, COQ8B, C6orf136, SIPA1L3, TRAPPC14, SEZ6, MADD, CYFIP2, DYNLL2, DDB2, SLC41A3, KDM4B, ZNF524, CORO7-PAM16, CCAR2,
RP11-163E9.2, RP11-529K1.3, BHLHE40, WBP1, SCNM1, COG1, CAMTA2, STX16-NPEPL1, WWP2, RP11-468E2.2, IGBP1, CTD-2370N5.3, TADA3, RNF126, TET3, USP4, PRRC2A, FBXO21, DRAP1, BECN1, RP11-468E2.1, RNF40, BORCS8-MEF2B, NUMA1, RPRD2,
HNRNPUL2-BSCL2, PHLDB3, H2AC8, DENND1C, PEX5, SYVN1, TRMO, RP11-550F7.1, MYH9, TMEM79, LYSMD1, ZFYVE27, EOLA1, ZNF341, MTMR4, USP20, DENND2D, PLPBP, CAPRIN1, FMC1-LUC7L2, POLH, RP11-315D16.2, COL22A1, USP19, AC024592.12,
ANKRD27, SMG9, POM121, CFAP184, RNF10, CNOT3, RP11-302M6.4, TNRC18, LIG1, GPRASP2, FRMD8, CXCR2, MTOR, SH2B3, EDA2R, PDLIM7, RP11-15J10.1, GADD45A, TNPO2, DIABLO, OVCA2, DUSP3, MYL6B, ARHGEF40, RPS10-NUDT3
